# ERCC1

Organism: Homo sapiens
Source: Harmonizome dataset CM4AI KOLF21J CRISPRi Gene Perturbation Atlas
Set type: gene perturbation
Association: gene-gene perturbation associations by differential expression of gene A following perturbation of gene B
Measurement: gene expression by RNA-seq

excision repair cross-complementation group 1. The product of this gene functions in the nucleotide excision repair pathway, and is required for the repair of DNA lesions such as those induced by UV light or formed by electrophilic compounds including cisplatin. The encoded protein forms a heterodimer with the XPF endonuclease (also known as ERCC4), and the heterodimeric endonuclease catalyzes the 5' incision in the process of excising the DNA lesion. The heterodimeric endonuclease is also involved in recombinational DNA repair and in the repair of inter-strand crosslinks. Mutations in this gene result in cerebrooculofacioskeletal syndrome, and polymorphisms that alter expression of this gene may play a role in carcinogenesis. Multiple transcript variants encoding different isoforms have been found for this gene. The last exon of this gene overlaps with the CD3e molecule, epsilon associated protein gene on the opposite strand. [provided by RefSeq, Oct 2009] (NCBI Entrez Gene Database, 2067)

Increased expression (243):
SPATA20, ILDR2, NTF4, MSANTD1, PCDHA11, GLUD2, SOX30, ALOX15, IL19, PRDM1, VWC2L, DRD3, COX6A2, SGK2, TMED6, RIPK4, EHF, FRMPD2, PKD1L1, NPFF, CCER2, OR2A14, MIA, ZMYND15, DRC1,
CCDC92, GBX2, MYLK4, RLBP1, ITGA8, CD79A, GDA, FNBP1, NYAP2, FCER2, MYBPHL, TNFRSF14, CD96, CLDN9, MYOM2, AGTR1, PCDHA3, CD274, ASB15, CHRNG, CSH1, CDKN2D, KCNJ4, LILRB5, TNC,
TCAF2, RFPL3, THRSP, CXCL2, CXCL1, TRPV6, IL5RA, HORMAD1, ZNF492, COLEC10, SACK1H, PI16, RSPH6A, SERPINA11, CD19, SPAM1, PGAM4, CELA3A, PCDHB6, ARSI, ULBP1, LOC107986837, CATSPERZ, TERB1, ERFE,
CFAP141, RNF227, CRACDL, PLAAT2, MYOCOS, SMIM41, EPOP, TAFA1, H2AC1, H3C14, LRTM3, FAM90A24, CPNE8-AS1, SAXO4, SPMIP3, CIMAP1B, LOC124906010, LOC124902436, H3C13, GREP1, SPATS1, YIPF7, CLDN22, CCR4, EXOC3L1,
SPDYE16, FAM186A, OR2L2, C1QTNF7, HSPB6, GDF10, TFEC, NR0B1, FGFBP2, ROPN1, BEND2, CXCL13, HTRA1, SAG, MYPN, CMKLR1, F5, SLC22A8, IL16, PCDHGC3, TMEM236, SLC51B, ZNF366, MAGEA2B, CYP2R1,
TCEA3, ACCSL, CEBPE, HSD17B13, AQP3, CTAGE9, FBXO32, DYTN, ERMN, TMEM86A, POTEF, ROM1, DAND5, PRSS55, FCN1, CHRFAM7A, KRT17, DOC2B, HSPA1L, CYP2A6, SLC6A11, VAV1, PLA2G2A, GPRC6A, PPP1R27,
TMEM255A, VMO1, GOLGA8R, MZB1, MAGT1, CFAP61, CHIT1, UTS2R, LAIR1, NPHS2, CPA3, PCDHGA5, AGXT2, ZCCHC12, C8orf89, ZFP92, HK3, NLRP14, GUCY2F, RLN3, SOST, CYP4B1, SFTPB, C8orf74, CCDC38,
S100A1, GNRHR, LEP, ASGR2, ATP1A4, EXOC3, ETV2, NWD2, ROBO4, SMIM5, NR2F2, PCDH9, CLDN34, GNAT2, C1orf146, GABRG1, SLC38A11, NLRP3, LRRC10B, ATOH7, TSSK1B, TNFSF4, CD226, KCNIP3, RABL2B,
BRD3, RTBDN, ALDH7A1, NETO2, ZSCAN20, DPPA2, DLG1, GP1BA, PYM1, CFP, PDK4, MANSC1, PRRC1, SRPK1, ZNF852, ZNF423, PTDSS1, PRSS23, NRXN3, MON1A, PHLDA1, SMOC2, SMG7, TMEM67, ARHGEF16,
H2AC21, ABCF1, ITM2A, TSPAN3, KCNC3, SRXN1, ALDH16A1, FAM219B, EFR3B, TCEA1, EIF4EBP2, MAT2A, TMEM41B, CIRSR, VPS45, NALF1, ZNF774, CYBRD1

Decreased expression (114):
PCDHGA10 INSYN2B IRF2BP1 ATP2A1 CSNK1G2 LMOD1 AASDHPPT KCNAB1 XAB2 KRT10 SAR1B AOPEP STRIT1 GIT2 HJV LRIF1 PACC1 WNT3 EGFL6 HGF RPH3A ZNF471 FBXO47 VSTM2L MAP4K2
BMP2 DEGS2 SHOX SLC25A45 C10orf90 DUSP10 LMO2 ADAM33 BRINP3 SMKR1 DPF3 CHST5 KCTD13 PNLIPRP2 SPI1 RBM24 ZGLP1 CIMAP2 GPR87 SPEF2 SHC4 PCDHB14 ADAM8 F2RL2 STAR
PAGE4 EPHA10 LHFPL7 ACSL1 PTCHD1 DPH2 CAMKK2 MXD3 SLC22A31 ADRA2B MICOS13 GANC ERCC1 ELAVL1 CRYL1 PPAN IFT88 ARF6 STIM1 ATP8A2 ARPC5 TM9SF1 PSMA1 EGLN2 NHEJ1
ZNF385A ARFGAP2 RPL18 ADCY3 NPIPA5 CFAP70 GDPD1 DDX5 FUZ MARVELD2 CPVL UBE3B PRMT1 TMEM125 SDF2L1 TSEN15 ATP1B3 CDV3 TSPAN12 ODAD4 IFT70A UBE3A RPS14 SP3 CACYBP
INPP4B SGSM3 UBE2N COX5B U2AF1L4 GPR39 TMEM169 EXT1 SEC61B TCP11L1 PDE10A CDC25C HYCC2 ZSCAN31
